CPC015 A549 24H-erythrosine sodium-10.0
Homo sapiens, Enrichr library LINCS L1000 Chem Pert

Set type: genes differentially expressed after treatment with a drug or compound
Resource: https://clue.io/

Up-regulated or higher (28):
- AKAP9 (A-kinase anchoring protein 9)
- AKIRIN2-AS1
- AKR1A1 (aldo-keto reductase family 1 member A1)
- ANXA9 (annexin A9)
- BCLAF1 (BCL2 associated transcription factor 1)
- BMP3 (bone morphogenetic protein 3)
- CCNB1 (cyclin B1)
- CLCNKB (chloride voltage-gated channel Kb)
- COL4A3 (collagen type IV alpha 3 chain)
- CYP51A1 (cytochrome P450 family 51 subfamily A member 1)
- FPGS (folylpolyglutamate synthase)
- HNRNPD (heterogeneous nuclear ribonucleoprotein D)
- HRH4 (histamine receptor H4)
- HSPA13 (heat shock protein family A (Hsp70) member 13)
- IDS (iduronate 2-sulfatase)
- IL13RA1 (interleukin 13 receptor subunit alpha 1)
- KCNK7 (potassium two pore domain channel subfamily K member 7)
- LDB3 (LIM domain binding 3)
- LHX1 (LIM homeobox 1)
- LMO4 (LIM domain only 4)
- LOC100507619
- NRF1 (nuclear respiratory factor 1)
- NRG1 (neuregulin 1)
- PHF3 (PHD finger protein 3)
- PLEKHM1 (pleckstrin homology and RUN domain containing M1)
- STK10 (serine/threonine kinase 10)
- TIMELESS (timeless circadian regulator)
- ZNHIT2 (zinc finger HIT-type containing 2)

Down-regulated or lower (44):
CLDN7, CDC45, ARMH3, CILP, ARPC2, CD7, BACE2, MAPKAPK5, CUL5, ATP5MJ, CEP85, NRIP3, COBLL1, EPB41L1, C2, CA5BP1, TMCO1, ACVR1, BTD, TANC2, GUF1, CHD8, CLDN11, NELFB, CD55,
MYO10, CENPE, ELK1, GGPS1, GRK6, TALDO1, COL4A6, ATXN7L1, RPAP1, ARSD, AOX1, EXOC2, DNAH3, HESX1, GYPA, BSDC1, AK2, NOC2L, CAPN10
